AC-50-FR41_0.1uM
Homo sapiens, Harmonizome dataset NIBR DRUG-seq U2OS MoA Box Gene Expression Profiles

Dose=0.1uM, (7R)-2-amino-7-(4-fluoro-2-(6-methoxypyrazin-2-yl)phenyl)-4-methyl-5H,6H,7H,8H-pyrido(4,3-d)pyrimidin-5-one, Heat Shock Protein 90 (hsp90) Inhibitors targeting HSP90AA1 (Novartis, 16226184)

Link: https://pubchem.ncbi.nlm.nih.gov/compound/16226184
Set type: drug perturbation
Association: gene-drug perturbation associations by differential expression of gene following drug perturbation
Measurement: gene expression by RNA-seq

Increased expression (335):
HSPA1A, HSP90AB1, HSPB1, MS4A15, CRYAB, KRT4, RPL11, PRDX1, RPL13A, RPS18, RPS19, MYL4, CLU, RPLP2, AHSA1, RPL15, HSPA8, RPL19, RPL18, HSP90AA1, SERPINH1, RPL37, RPL18A, RPL10A, EEF1D,
RPS11, SELENOW, SERF2, IL1RN, ABCB5, MRPL13, UQCR10, CCT3, HBA2, RPLP1, DNAJA1, PCBD1, RPS9, RPL7A, TPT1, PTRHD1, PLOD1, DDIT4, KISS1, RPS5, HSPD1, RPL35, RPL27A, RPS25, CLIC5,
LY6D, RPS4X, RPS8, TMPRSS2, RPSA, TRMT112, UBB, FGD3, RPL12, TNNT2, RPL28, CCND2, HSBP1, FAU, CCL26, SOD1, RPS10, TNNI1, SNAPC1, S100A4, C19orf33, RPL29, GAL3ST1, ALPP, SELENOP,
AK5, CALY, COX6A1, CYP4F3, AKR1D1, EEF1A1, HSPE1, RPL38, IP6K3, UXT, RPS3A, AVPI1, AURKAIP1, STIP1, SELENOM, CIAO2B, RPS2, RPL23, NCAPD2, RPS16, TROAP, FAM178B, GBP2, PGK1, ELOB,
RPS13, ATP5MC2, CKS2, CTSL, PFDN5, ZNF581, CD63, RHBDD2, RPS21, PPME1, NDUFS8, UBC, MOB3B, UBXN1, GPX4, PTTG1, BMP4, RNF5, NDRG1, COX4I1, ATP5MG, COL5A3, VAX2, CCNB1, SLC12A7,
NDUFB11, RPL8, TIMP3, CCT4, SCARA3, RNF181, PEBP1, ST13, CCNB2, TGM1, KCNQ1, CCNI, PSMB4, PDK2, NDUFS3, TRIM16, BEX2, RPL3, BLVRB, ICAM1, RPL35A, ALKBH7, TOGARAM2, LY6K, RPLP0,
CXCL14, TNNI3, AKR1B15, NBEAL1, SECTM1, VIM, NNMT, MBOAT7, PKIG, GAB2, S100A10, ITM2C, MRPL51, SPANXB1, SCARA5, COX5B, ALDH3B1, POMZP3, COX6B1, ANAPC16, NOP53, TACR1, FKBP4, BLOC1S1, PSMB1,
MYL9, RPL31, PVALB, FAM167B, PRDX5, GNG2, JMJD6, SPNS3, EIF1, FTH1, SFTPA2, MRPL47, OST4, S100A6, CCNG1, ENPP2, NDUFB4, NBDY, STMN1, WFS1, TPPP3, UBA52, COPE, NDUFB8, CHCHD6,
MAGED2, NDUFA3, IP6K2, STXBP6, TUBA1C, RPS28, MT1E, RPL30, GPNMB, SSBP3, CKS1B, HS3ST6, AFF3, TMEM130, CDKN1C, RPS7, RPL26, P4HA2, TRPV3, SERP1, RPS12, HRH3, RPS24, TMEM101, VSTM1,
CYGB, MISP, NENF, SPINDOC, OSER1, AZIN2, AKR1C3, RPL22, TUBA1A, DCTN3, MXD4, GRN, PLEKHG4B, PNKD, RPL4, SH3BGRL3, EIF3K, SLPI, RASGRP4, RPS3, IGFBP5, TSPAN11, NFATC4, DNAJB1, HBP1,
OTUB1, KNDC1, CITED2, SLC25A6, CPNE1, MAB21L4, ZP3, FKBP2, SMOC1, SULT2B1, VAMP5, MTCH1, ERH, C12orf57, LDHB, SSR4, CDC20, FXR1, KRT15, TMEM120A, PPIB, SSC4D, SPATA12, ANO2, AKR1B1,
RPL36, ATF7IP, RAB33A, RSL24D1, CACNG6, ARL6IP1, TMEM258, MIEN1, CDC42, CENPF, PSME1, HEBP2, CNN2, CUEDC2, SLC2A3, POLR1D, RPS27A, ATF4, AURKA, MYL2, CD99, PSMB2, TIPE1, SEC61B, TXNIP,
VAMP8, HINT1, NFE2, HSPA6, NDUFB7, LMAN2, IGFBP6, CACYBP, SYNGR2, PSMB5, MDH2, GRHPR, PGF, STAT3, THBS4, ALDH1L1, SLC25A5, S1PR4, GDF15, GCNT1, TMEM139, SNX3, PAGE2B, TSPYL2, MMACHC,
NSG1, RPS26, SUN2, RFK, PIF1, ACOT2, TUBA1B, EPDR1, POTEF, HSD17B4

Decreased expression (512):
PMEPA1, REXO2, SERPINE1, RRM2, NF2, MYEOV, KRT75, TGM2, UPP1, BOP1, KRT81, CCDC85B, IER3, CLPTM1L, FHL2, MCM7, HNRNPAB, JUND, ID1, TCF19, PAQR4, JUN, CCND3, NDUFAF8, LSM7,
CENPM, YDJC, JPT1, TFDP1, DDAH2, GADD45B, CENPX, HMGA1, MRPL14, TMEM109, TUBG1, MT2A, DHRS2, EIF6, GLS2, CNN1, IFRD2, CCNE1, TEDC2, EPHA2, MFAP2, CDCA4, BCAR1, TRIM47, UQCC3,
TAGLN2, ANAPC5, SEMA7A, DNAJC9, PKMYT1, GALE, CCN2, SPATA33, CISD3, ASL, EIF4EBP1, ZYX, ARFRP1, NT5C, MTFP1, FSTL3, BUD31, DGCR8, MCM4, TRPM2, NTMT1, RPS19BP1, PUSL1, SCO2, RAD9A,
SMIM29, SSBP4, ATOX1, RBM14-RBM4, MCM3, CPA4, FARSA, DCXR, HGH1, FAM50A, TNFRSF12A, TGFBI, EEF1A2, LOC112694756, SLC25A21, KCTD15, CENPB, ARPC1B, IPO4, SRMS, HMOX2, PTCD1, PLAUR, RUNX1, DNAJC5,
MCM6, FIBCD1, SPSB2, DCTPP1, DCBLD2, HIRIP3, ANAPC11, LAGE3, CTPS1, SUPT16H, TBCD, GALK1, TPM1, PRPF19, GRWD1, PPP1R14B, CDCA5, NT5DC2, SDF2L1, FRMD6, ESYT1, CEBPB, WDR3, MAP7D1, SPHK1,
NOC4L, AP1M2, PLEKHJ1, FASN, HAPLN3, SSNA1, SLC33A2, CLIC1, GINS2, KCNN4, AMIGO2, CAVIN1, CDC6, RRP1B, RUVBL1, E2F1, MRPS34, CLUH, AKAP8, PACSIN3, MICALL2, NDUFB10, INTS11, HNRNPD, SDC4,
MTHFD1, NOP56, FHOD1, NCAPH2, TIMM13, SLC29A1, C1orf122, PLEKHG3, TTLL12, SLC25A10, ARID5A, HRNR, IMPDH1, MRPL41, FRMD8, RBFA, HYAL2, UBL4A, FOXD1, PUS1, GPRC5A, SNRPA, RNASEH2A, RBM10, ARHGEF40,
PPP1R9B, PHLDA2, SLC66A2, MTLN, PSMG3, CCDC9B, MCM5, LMF2, FUS, PGP, TRIB3, BOK, CSNK1E, AP2S1, PINX1, ZNF749, BLM, MYBL2, CMTM3, FEN1, EIF5AL1, PITPNM1, POLR2E, KRTAP2-3, ATP5MC1,
MICOS13, PLEKHG2, AP4M1, PFKP, NPLOC4, CRIP2, IL18, MICALL1, SPNS1, DUS1L, EXOSC4, HOMER3, COTL1, ACOD1, ZNRD2, LIMK2, RNPS1, ARHGDIA, SRSF2, FANCA, RECQL4, SNRPB, CSTB, ELOVL1, FAM20C,
THY1, YWHAH, ENO1, PSMC3, NXT1, TUBB4B, PDXK, WDR46, TSPAN5, TPI1, PPM1G, CREB5, COL16A1, CSRP1, LOXL1, RRP36, NCS1, RPN1, TTL, SLC39A13, KRT80, KLF6, LAYN, PDLIM7, PCBP4,
POLR3K, PPP6R1, RUSC1, PPP3CA, PPP1CA, MVP, HGS, EHBP1L1, MSANTD3, C19orf81, MRPL12, MRPL23, RASGRF1, JPT2, WDR76, NIBAN2, PHLDB2, DNMBP, TIMCC, SPPL2A, NME1, CDC42EP1, F12, MFSD2B, HAUS8,
MTG1, RFC2, UCK2, EXT1, PHLDB1, MLF2, DGCR6L, TGFB2, INTS5, ARPC4-TTLL3, KRT10, RHOB, FAM89B, ID3, MAGEA1, MAPKAP1, TRAP1, UBTF, NDUFV1, ASB6, LZTS3, RSAD1, NAP1L4, MAFF, OXLD1,
SFXN3, C1QTNF2, PSMD3, POLD2, MANF, SLC10A3, P3H4, SLC35A4, EZR, DENR, S100A2, TAF6, PYCR1, SPRYD3, TIMM17B, SYTL3, TRIM27, GAPDH, PPIF, TRIO, MRTO4, MICAL2, CNN3, SCD, RAB15,
FBXW5, SLC25A19, BCL7C, NCKIPSD, TCP11L1, MEA1, TRABD, ARHGAP1, TAC4, DUSP7, DGKD, FOSL1, KEAP1, MMP24, DTYMK, IRAK1, PLK3, CCDC137, CSK, DHX37, PPAN-P2RY11, POP5, FES, SLC25A11, MAPKAPK2,
ANKRD13B, PGRMC2, EXOSC5, SLC35B2, GPATCH4, SAMD4A, CAPN2, CLSPN, RPUSD3, CIRBP, LRWD1, NSUN5, LRRC59, PDLIM4, SLC1A5, ARVCF, MAPK12, GAS2L1, CAMK2N2, KRT34, TXNL4A, NAPRT, PTRH1, C19orf25, ANKRD52,
ARL2, DNMT1, BATF3, CD2BP2, GSTM4, RPIA, CYCS, EGLN2, MAPK1IP1L, TMEM132A, BCKDK, RAB32, PAXX, PSMC3IP, GSDMD, IMP4, EXTL3, SERPINB6, LONP1, ATP6V0B, PIEZO1, GPN2, THOP1, TREX1, CDC45,
ADRM1, MRPS11, PPP1R13L, ARC, PIGW, USB1, MKI67, ENTR1, DCBLD1, STRA6, MYL6, SMG9, SYDE1, UNC13D, KLF16, BMS1, BDH1, YIF1A, PIKFYVE, ADCY8, CALR, SLC43A3, DSN1, PMM1, CDT1,
TMEM238, DNAJB2, FJX1, GAR1, MRPL24, HAGHL, VMP1, PHC2, PFN1, RAI14, FOSL2, PTPMT1, BOLA2B, TPM2, COMTD1, ATAD3B, NAA10, SEC61A1, TP73, LFNG, APEH, TOE1, HOXC9, AP5B1, MAT2A,
AXL, TUBB, NR2C2AP, JTB, POP7, PPP1R7, DYNLT1, DDX56, AATF, DBNL, SCAND1, PLEKHO1, PSMD8, CYBC1, THAP7, FADD, WDR4, BIRC2, INPP5J, CD151, RNF40, TINAGL1, TRAF7, EDF1, IL11,
SZRD1, EIF3B, MTFR2, EBNA1BP2, FASTKD4, PDZD2, SAMD11, DPM2, RNASEH1, ADAM19, MOGS, FSD1, DAZAP1, HBEGF, BRAT1, NAE1, SIGMAR1, PARP2, CATSPER1, DDX60L, NPPB, RELT, ETFB, IER2, FAAP20,
STOML1, GP6, RIPOR1, HTRA3, HOOK2, MCAM, ACADVL, EML3, POLD1, ASF1B, MELK, CHAMP1
